CPC006 HT29 24H-BRD-K01868942-160.0
Homo sapiens, Enrichr library LINCS L1000 Chem Pert

Set type: genes differentially expressed after treatment with a drug or compound
Resource: https://clue.io/

Up-regulated or higher (77):
ABR, ACO2, ACSF2, ADH5, AKIRIN2-AS1, AKR1A1, AKR1C1, ALDH1L1, APOC4, APOE, APOOL, ART3, ASGR2, ASRGL1, ATRAID, ATXN2L, BRD3OS, C5, CACNB2, CAPN9, CASP6, CBFA2T2, CBLL1, CCNA2, CDH3,
CEP76, CHM, CMPK1, COIL, COMMD4, CRBN, CREB1, CRY2, DIAPH1, DLGAP4, DMAC2, DSG2, DTL, DUSP22, ETV2, FBXO11, FZD9, GHR, GNAI2, GPR161, GRM4, GSDME, HSPA1L, HUS1, IGF1R,
INF2, ING1, ITGA1, ITGA10, JPT2, KCND2, LINC00574, MAGOHB, MARK1, MARS1, MPC2, NOTCH1, PLS1, POU5F1B, PPIA, PROS1, PUM2, RBPJ, RFC5, SIGLEC7, SMC1A, TCF21, TNFRSF11B, TRPV6, TXNRD2,
VIPAS39, ZNF492

Down-regulated or lower (15):
ALOX15B, BMP1, HMGCS1, DICER1, AURKA, DTNA, CIT, PRKACA, HCG4B, MAP2K7, PRR16, CACNA1I, ADRB2, GAR1, SOX11
